Trametinib (DMSO_AsPC-1
Homo sapiens, Harmonizome dataset Tahoe Therapeutics Tahoe 100M Perturbation Atlas

Trametinib (DMSO perturbation in AsPC-1 cell line (Tahoe Therapeutics)

Set type: drug perturbation
Association: gene-drug perturbation associations by differential expression of gene following drug perturbation
Measurement: gene expression by RNA-seq

Increased expression (100):
LMTK2, PRELID2, ERO1A, ARHGAP26, MTUS1, EPS8, B4GALT5, DST, FNDC3B, IGFBP3, INPP4B, CDC42SE2, ERBIN, RNF213, TUFT1, GOLGA4, TRRAP, ELF3, P4HA1, SAMD12, B2M, PLEKHA1, EIF2AK2, KIF16B, FAM13A,
SPATS2L, ZNF292, RNF19A, TNS3, ST14, MYOF, PTPRR, SESTD1, FGD4, KMT2E, SQSTM1, NALF1, STAT1, KMT2C, HNRNPA2B1, ADAR, CAMK2D, BIRC3, FTH1, ANXA4, ARHGAP12, ADGRF1, PARP14, MED13L, PTK2,
LRRFIP2, ITGAV, CD2AP, SREK1, EXT1, PTPRJ, CTNND1, KCNQ3, LGR4, TNIP1, ADM, PLAC8, LPP, PGK1, TRA2A, PABPC1, NPNT, FAT1, APOL1, MAML2, ZBTB20, PARP8, WAC, SLC11A2, DSPP,
TRIM31, PRKG1, PCM1, SCD, LIMA1, TANC1, SIPA1L3, TNFAIP2, ARID4B, ANLN, AOPEP, BRWD3, ADD3, MEF2A, CDH17, GNAQ, EPB41L1, ETV6, RALGAPA2, ANXA11, GPD2, ADAM9, APAF1, KRT19, EML4

Decreased expression (100):
- TMSB10 (thymosin beta 10)
- FLNB (filamin B)
- AKAP12 (A-kinase anchoring protein 12)
- LAMB3 (laminin subunit beta 3)
- ITGA2 (integrin subunit alpha 2)
- BAIAP2L1 (BAR/IMD domain containing adaptor protein 2 like 1)
- EGFR (epidermal growth factor receptor)
- VIM (vimentin)
- CD55 (CD55 molecule (Cromer blood group))
- UBC (ubiquitin C)
- NDRG1 (N-myc downstream regulated 1)
- EZR (ezrin)
- GAPDH (glyceraldehyde-3-phosphate dehydrogenase)
- ASPH (aspartate beta-hydroxylase)
- S100A10 (S100 calcium binding protein A10)
- ITPRID2 (ITPR interacting domain containing 2)
- MBOAT2 (membrane bound glycerophospholipid O-acyltransferase 2)
- HMGA1 (high mobility group AT-hook 1)
- AHNAK (AHNAK nucleoprotein)
- ITGB1 (integrin subunit beta 1)
- ERRFI1 (ERBB receptor feedback inhibitor 1)
- PSD3 (pleckstrin and Sec7 domain containing 3)
- SDC4 (syndecan 4)
- SLC38A2 (solute carrier family 38 member 2)
- LAMA4 (laminin subunit alpha 4)
- POTEF (POTE ankyrin domain family member F)
- CD59 (CD59 molecule (CD59 blood group))
- DOCK5 (dedicator of cytokinesis 5)
- RABGEF1 (RAB guanine nucleotide exchange factor 1)
- ITGA6 (integrin subunit alpha 6)
- LMO7 (LIM domain 7)
- MAP4K4 (mitogen-activated protein kinase kinase kinase kinase 4)
- FAM107B (family with sequence similarity 107 member B)
- ARPC1B (actin related protein 2/3 complex subunit 1B)
- ARPC1A (actin related protein 2/3 complex subunit 1A)
- ACTG1 (actin gamma 1)
- SACK1A (scaffolding CK1 anchoring protein A)
- LRRFIP1 (LRR binding FLII interacting protein 1)
- LAMC2 (laminin subunit gamma 2)
- EGR1 (early growth response 1)
- ASAP2 (ArfGAP with SH3 domain, ankyrin repeat and PH domain 2)
- LOC112694756 (uncharaterized LOC112694756)
- UBA6 (ubiquitin like modifier activating enzyme 6)
- TBC1D8 (TBC1 domain family member 8)
- ARPC2 (actin related protein 2/3 complex subunit 2)
- GREB1L (GREB1 like retinoic acid receptor coactivator)
- EMP1 (epithelial membrane protein 1)
- VCAN (versican)
- SMURF1 (SMAD specific E3 ubiquitin protein ligase 1)
- MCL1 (MCL1 apoptosis regulator, BCL2 family member)
- RUNX1 (RUNX family transcription factor 1)
- ANXA2 (annexin A2)
- FOSL1 (FOS like 1, AP-1 transcription factor subunit)
- ATP2B4 (ATPase plasma membrane Ca2+ transporting 4)
- GRB10 (growth factor receptor bound protein 10)
- RALGPS2 (Ral GEF with PH domain and SH3 binding motif 2)
- FSCN1 (fascin actin-bundling protein 1)
- GPRC5A (G protein-coupled receptor class C group 5 member A)
- DHRS9 (dehydrogenase/reductase 9)
- AGO2 (argonaute RISC catalytic component 2)
- HERC4 (HECT and RLD domain containing E3 ubiquitin protein ligase 4)
- PHLDA1 (pleckstrin homology like domain family A member 1)
- ABL2 (ABL proto-oncogene 2, non-receptor tyrosine kinase)
- DCBLD2 (discoidin, CUB and LCCL domain containing 2)
- S100A11 (S100 calcium binding protein A11)
- PARD3 (par-3 family cell polarity regulator)
- S100A6 (S100 calcium binding protein A6)
- FAM3C (FAM3 metabolism regulating signaling molecule C)
- HSPA5 (heat shock protein family A (Hsp70) member 5)
- RCOR1 (REST corepressor 1)
- BZW1 (basic leucine zipper and W2 domains 1)
- HMGA2 (high mobility group AT-hook 2)
- RAPH1 (Ras association (RalGDS/AF-6) and pleckstrin homology domains 1)
- FERMT1 (FERM domain containing kindlin 1)
- EIF1 (eukaryotic translation initiation factor 1)
- PLEC (plectin)
- MPRIP (myosin phosphatase Rho interacting protein)
- CAPRIN2 (caprin family member 2)
- PTPN12 (protein tyrosine phosphatase non-receptor type 12)
- FBXO11 (F-box protein 11)
- CALU (calumenin)
- NFAT5 (nuclear factor of activated T cells 5)
- PITPNC1 (phosphatidylinositol transfer protein cytoplasmic 1)
- PERP (p53 apoptosis effector related to PMP22)
- ETS1 (ETS proto-oncogene 1, transcription factor)
- CAP1 (cyclase associated actin cytoskeleton regulatory protein 1)
- CAPN2 (calpain 2)
- YWHAZ (tyrosine 3-monooxygenase/tryptophan 5-monooxygenase activation protein zeta)
- IQGAP1 (IQ motif containing GTPase activating protein 1)
- RAB7A (RAB7A, member RAS oncogene family)
- TM4SF1 (transmembrane 4 L six family member 1)
- RICTOR (RPTOR independent companion of MTOR complex 2)
- DUSP6 (dual specificity phosphatase 6)
- TPT1 (tumor protein, translationally-controlled 1)
- ARHGAP5 (Rho GTPase activating protein 5)
- KLF6 (KLF transcription factor 6)
- TMBIM1 (transmembrane BAX inhibitor motif containing 1)
- IER3 (immediate early response 3)
- CALM2 (calmodulin 2)
- PALM2AKAP2 (PALM2 and AKAP2 fusion)
